Organism: Homo sapiens
Source: CM4AI KOLF21J CRISPRi Gene Perturbation Atlas, Harmonizome

Up-regulated genes (221):
EBF2 CYP4F12 UGT2B17 HTR1F OR56B1 CHADL ST8SIA4 SLC37A2 MME HCRTR2 IAH1 CSNK1G1 ACD POLE CD63 C4BPA TNFSF14 TBC1D3L REELD1 EARS2 PMCH LRRD1 FPR3 CXCR6 TNS1
LGALS12 SIX3 ID2 ALG13 ACTL10 DOK7 SPATS1 ARL14EPL ZC3H12D RGS8 NPBWR1 CXCR2 SLC22A17 WNK4 NCKAP1 TBX10 CIMAP2 LMX1A SIGLEC15 SPIB IL22RA1 TDRD9 DCAF4L1 MYF6 KIAA0408
MAGEA12 P2RX2 ABHD4 ADAM21 ANGPTL6 C1S CDKN2B RAET1E KLK11 ZNF208 GNG13 LYLDT1 TRERF1 EXTL1 CDK1 ANXA13 TBX18 KLHL36 RIPK1 KCNA7 CLDN34 TMEM225B COL20A1 SRCAP CLEC4G
CBLC COL2A1 ZMYND12 CD28 LRRC74A ASB9 SLX1B FUS SNTN CT55 ARG2 DND1 NR0B1 NPPB C13orf46 PPDPFL LPAR5 MPL MGAT5 POU5F1B NEU4 AICDA DNMBP GGT1 SCGB2B2
STX4 FAM90A1 KLHL8 ADRA1B COX4I2 CFAP206 CIMIP2C PITX1 TCTA CRIP2 ANGPTL3 CD69 SPATA3 MIP PARD3 POU4F1 SIGLEC16 TMEM117 FAM240A MUC13 PLXNB1 ST6GALNAC2 CTRB1 LRRN4 PLA2G2A
GSTA1 TERB2 ANXA2R GOT1L1 WDR1 GPR52 VWC2L SMARCB1 CDH22 PRM1 BSX IGF2 ABRA ZSWIM1 SOCS1 SRGN GNA15 CIB4 CLCF1 GYPB LHX9 IL10RA AGFG1 BAD DUOX2
MUC6 SAMD7 GOLIM4 GRXCR1 CYP4B1 SLC45A2 TGM1 ADGRE1 NPC1L1 SMIM45 GMCL1 TRIM29 ADGRF4 BZW1 CXCR4 TSPYL2 ANKRD23 NACAD MUC16 ATOH7 GC CARD18 C3AR1 CCDC196 MYH6
DSE PTTG2 NLRP14 DAPP1 PRG4 FAM186A CACNG3 GPR6 FFAR3 GATA4 PLA2G4D FSAF1 NECAB3 MBD3L3 H1-8 CH25H DCSTAMP CD68 AMHR2 LVRN PCDHB6 ECM1 CFAP36 TNKS CIMIP2B
SMIM35 COX6A2 HES3 FRMPD2 MYMK MYLK2 HBZ ERICH2 CGB2 PIK3R6 PGLYRP2 GJA10 TEX13D MAGIX IRX2 GPD1 CCL5 FNDC9 PRSS37 TMEM255A PCDHB10

Silenced gene: TSSK6
